HSPA4
Homo sapiens, CM4AI KOLF21J CRISPRi Gene Perturbation Atlas, Harmonizome

Up-regulated genes (258):
ACSBG2, ACTL10, ADAM7, ADAMTSL2, AHSG, ANAPC15, ANGPTL8, ANKHD1, ANKRD37, ARFGEF1, ARHGDIB, ARHGEF12, ARHGEF9, ARL14EPL, ATOH8, ATP13A4, ATP1A4, ATP2B3, B3GNT8, B4GALNT1, BARX2, BEST2, BSCL2, BTNL8, C10orf67,
C15orf62, C1QTNF7, C5AR2, CA5A, CCDC125, CCNT1, CD19, CD300E, CD96, CDC20B, CDK7, CEP192, CES4A, CFAP119, CFAP58, CFAP97D2, CIMIP2C, CLCF1, CLCN1, CMSS1, CNGB1, COMMD1, COX6A2, CPA4, CRYAA,
CRYGA, CRYZL2P-SEC16B, CSTA, CTSS, CTXND1, CYSRT1, DCTN2, DES, DLC1, DMP1, DNAJC14, DNAJC9, DPM1, DQX1, DUSP26, EBLN1, EEF2, EML1, EN1, EPHB3, ERMN, EXOC3L4, F2RL2, FADS6, FAM114A2,
FAM240A, FAM86B2, FETUB, FLYWCH1, FOXG1, FOXO3B, FPR3, FRMPD2, GAGE10, GALNT15, GANAB, GCKR, GFI1B, GK, GNG13, GNRHR, GP2, GPR12, GPR26, GPR55, GPRC6A, GRM6, GRN, GSC2, GSDMA,
GSTT4, GYPB, H2BC12, H2BK1, HBA2, HCN2, HEPACAM, HES3, HLA-DMB, HORMAD2, HP, HPR, HSD11B1, HSPA1L, HSPA8, IFT70B, IL12A, IL33, IRF4, ITGB3, ITK, IZUMO1, KCNC4, KCNH4, KCNN4,
KLHL1, KRT86, LBP, LCAT, LGALS7B, LGALS9, LMAN2L, LPAR5, LRRC24, LRRC36, LRRC8D, LRRN4CL, MATCAP1, MFSD12, MISP, MKRN3, MSTO1, MT1M, MTCL3, MTMR10, MTMR8, MTTP, MYT1L, NGFR, NLRP5,
NLRP8, NONO, NPFF, NPIPA5, NPIPB9, NRG2, NRL, NXPE2, OR2A1, OR2A7, OR52N2, OR7D2, OTX1, P2RY6, PARP3, PCDHA11, PCDHA6, PCDHGA9, PCDHGB2, PCDHGB5, PCDHGC4, PDCD1, PDE1B, PDE3B, PI15,
PIGQ, PIK3C2B, PKDCC, PLEKHF2, POSTN, PRG4, PROB1, PRPH, PRSS27, PRSS41, PRTN3, PSD2, PSTPIP1, PTGFR, PTPN22, QRICH2, RAG1, RASAL3, RASGRF1, REEP3, REEP6, RHCG, RIMBP2, RNPEP, RXFP1,
SBSN, SDSL, SERPIND1, SEZ6L, SGCG, SHC4, SHE, SIX1, SKIC3, SLC22A13, SLC22A7, SLC6A2, SLC9A4, SMIM22, SMIM31, SOWAHB, SPACA9, SPDYE8, SPINK13, SPINK14, ST6GAL2, SYNPO, SYTL5, TBC1D21, TBPL2,
TBX20, TEX11, TIMD4, TIMP3, TLDC2, TMEM150B, TMEM217, TMEM45B, TMPRSS13, TNFAIP3, TREML1, TRIM34, TSEN34, TSGA10IP, TSHZ1, TSKS, TSSK6, ULBP1, UTS2B, VCX3B, VN1R1, VPS13D, VPS9D1, VWA7, WFDC8,
XCR1, XG, XK, XPNPEP2, ZBTB16, ZNF233, ZNF490, ZNF541
